Gene list: BRD-K48803730_-666_HEPG2_6.0_h_10.0_um
Species: Homo sapiens
Database: Harmonizome dataset LINCS L1000 CMAP Signatures of Differentially Expressed Genes for Small Molecules
Set type: small molecule perturbation
Association: gene-small molecule associations by differential expression of gene following small molecule perturbation
Measurement: gene expression by L1000 assay

Increased expression (59):
S100A9 KLRK1 BCL11A TRBC1 IFI16 CD200 LCN2 TRIB2 SLC1A3 HLA-DQA1 VSNL1 CDC42EP3 IFITM1 TRD GPNMB CRABP2 LPAR6 CDKN1B ST6GAL1 DHRS3 KCNN4 CAV1 SRD5A1 SCPEP1 LRRC17
1060P11.3 CTSH LDOC1 LCK CLEC2B ARID5B SELENBP1 PIP CX3CR1 IDO1 SCGB2A2 CCL5 COL5A2 CXCL9 HPGD AKR1C3 TRIM2 LEF1 MEF2C TRDV3 VTCN1 CXCL10 GPRC5B CRABP1 MUC1
MZB1 H2BC8 TMEM158 RCBTB2 HK1 CD14 SCGB2A1 CSRP2 TNFSF10

Decreased expression (31):
NUP98, GSTM3, PLEKHB2, RPS27L, PLAC8, DHRS2, EIF1AY, KDM5D, CHMP4A, SCG2, LRRFIP1, CST3, AKAP12, DLC1, PDE10A, RET, BEX1, PTP4A1, EPN2, GNAS, DUSP1, DDX3Y, MAGEA3, POLD4, RBP4,
COCH, CCN1, TFPI2, ABAT, FASTKD5, MAGEA1
